Organism: Homo sapiens
Source: CM4AI KOLF21J CRISPRi Gene Perturbation Atlas, Harmonizome

Up-regulated genes (223):
C2CD4A, LGALS7B, RSRC1, ST18, C22orf31, MYL10, DEFB1, TOP6BL, CST7, WASHC4, SULT2B1, TRIM55, TMEM212, GREP1, AVPR1A, INPP4B, DPRX, CD33, RNF216, HTR3E, SCN10A, TEX52, TUBA3D, CSDC2, CDHR5,
ZNF239, SH2D6, LIME1, LEAP2, GML, SLC36A2, SPMAP1, IRAK1, CD93, CDH26, SERPINB8, ZNF439, PAGE2B, PTP4A1, DND1, BTBD16, CHIA, KRT23, ZNF98, CBY2, PECAM1, TUBGCP4, UBR3, H1-6, EPCAM,
RER1, DAPP1, CALHM3, APOC4, ARPC3, KLK14, PKHD1L1, CFAP47, UNC45B, GOLGA8N, EDNRA, KCNK3, H3-5, RAPSN, GPR33, FXYD4, GTF2A1L, STMN4, ADAD2, AGXT2, MIP, KCNJ9, NRK, CYP2E1, ZP3,
ZACN, ZNF664-RFLNA, SMCR8, SMAGP, COPS9, AXDND1, SEZ6, GON7, TNFRSF25, SLC23A3, MSRB2, KLHL29, LOC124900192, OAZ3, LMX1A, TRRAP, MZB1, HSPA9, EGR2, NOVA1, C17orf107, HAO1, ERICH3, PTN, MAEL,
UBE2L5, YIPF7, HEATR5A, ZNF83, NRSN2, PPP1R2, NPHS2, GPX5, CHRNB3, SHD, HBS1L, SPMIP1, OPRK1, ERG28, CSH2, CCDC116, ATP10B, SH3BP2, CEBPE, COQ8A, CAMP, ACSBG2, NLRP10, ARHGAP15, PLAAT2,
MUC22, IMP4, LCE6A, TAS2R46, NPAP1, LGI1, LY6G6D, RMI2, MEOX1, GJB5, MEIG1, ZSCAN9, UBA7, BACE1, SEMG1, SERPIND1, TDRD9, MLN, FFAR2, TEX101, RIPK2, SPRTN, SIGLECL1, ANKAR, AHSG,
SLC25A15, BCL2L15, LILRB5, FIBIN, GOLGA8Q, DQX1, PDILT, KIAA0040, ARHGAP36, SDCBP2, HBA2, REN, TMEM242, PLIN5, SLC7A13, KLHL1, FKBP1C, HHIP, H1-8, KLK6, SGCA, MUC6, ORC1, UBQLN3, CD53,
TPPP3, EXOC1L, STARD6, CROCC2, OR8D4, DSG3, RHOJ, M6PR, LCN1, HORMAD1, PKNOX1, C3orf80, AADACL3, NUTM2D, MMP10, GRIA2, COX6A2, PCDHB8, CNTNAP4, WT1, HIGD1C, OR14A2, TAS2R13, RNASE6, GPR26,
PMAIP1, SPAST, IGLON5, IMPG1, CATSPERQ, TMEM176B, DEPP1, C7orf25, CCDC27, H1-2, AIPL1, CD80, HACE1, POF1B, HDGFL2, ALG10B, EXTL1, TUBB3, CAMK2A, FRY, CX3CL1, CHI3L1, MAGIX

Silenced gene: CCDC163
